brompheniramine-3271
Homo sapiens, Harmonizome dataset CMAP Signatures of Differentially Expressed Genes for Small Molecules

Set type: small molecule perturbation
Association: gene-small molecule associations by differential expression of gene following small molecule perturbation
Measurement: gene expression by microarray

Increased expression (99):
- TBL1Y (transducin beta like 1 Y-linked)
- MBNL2 (muscleblind like splicing regulator 2)
- B9D2 (B9 domain containing 2)
- STMN1 (stathmin 1)
- TCP10L3 (t-complex 10 like 3 (pseudogene))
- PLEKHS1 (pleckstrin homology domain containing S1)
- FN1 (fibronectin 1)
- FAM110B (family with sequence similarity 110 member B)
- H2AC13 (H2A clustered histone 13)
- PPFIBP2 (PPFIB scaffold protein 2)
- PDCD2 (programmed cell death 2)
- ZNF516 (zinc finger protein 516)
- TM4SF5 (transmembrane 4 L six family member 5)
- ZMYM6 (zinc finger MYM-type containing 6)
- CACNA2D1 (calcium voltage-gated channel auxiliary subunit alpha2delta 1)
- SLC2A11 (solute carrier family 2 member 11)
- SDHD (succinate dehydrogenase complex subunit D)
- MAN2A2 (mannosidase alpha class 2A member 2)
- COPZ2 (coat protein complex I subunit zeta 2)
- TMCC2 (transmembrane and coiled-coil domain family 2)
- ARHGEF11 (Rho guanine nucleotide exchange factor 11)
- TOP3B (DNA topoisomerase III beta)
- URB1 (URB1 ribosome biogenesis factor)
- CNNM1 (cyclin and CBS domain divalent metal cation transport mediator 1)
- PPP4R4 (protein phosphatase 4 regulatory subunit 4)
- OR10J1 (olfactory receptor family 10 subfamily J member 1)
- FBXW10B (F-box and WD repeat domain containing 10B)
- PVR (PVR cell adhesion molecule)
- RAB36 (RAB36, member RAS oncogene family)
- MFN2 (mitofusin 2)
- HCAR3 (hydroxycarboxylic acid receptor 3)
- FDPS (farnesyl diphosphate synthase)
- ACTN2 (actinin alpha 2)
- MYOF (myoferlin)
- NUMA1 (nuclear mitotic apparatus protein 1)
- FYB1 (FYN binding protein 1)
- PLA2G3 (phospholipase A2 group III)
- DYSF (dysferlin)
- CAMK1D (calcium/calmodulin dependent protein kinase ID)
- PAX3 (paired box 3)
- CYP20A1 (cytochrome P450 family 20 subfamily A member 1)
- KYNU (kynureninase)
- GSTT4 (glutathione S-transferase theta 4)
- TMEM158 (transmembrane protein 158)
- GP5 (glycoprotein V platelet)
- VLDLR (very low density lipoprotein receptor)
- ANTXR1 (ANTXR cell adhesion molecule 1)
- NOVA2 (NOVA alternative splicing regulator 2)
- ACVR1B (activin A receptor type 1B)
- MNMIP1 (manchette microtubule inner protein 1)
- PAIP2B (poly(A) binding protein interacting protein 2B)
- PCDHGA10 (protocadherin gamma subfamily A, 10)
- IGFBP3 (insulin like growth factor binding protein 3)
- NUP88 (nucleoporin 88)
- GPRC5D (G protein-coupled receptor class C group 5 member D)
- ARC (activity regulated cytoskeleton associated protein)
- PEX3 (peroxisomal biogenesis factor 3)
- SIRT4 (sirtuin 4)
- GLYR1 (glyoxylate reductase 1 homolog)
- ZFHX2 (zinc finger homeobox 2)
- AAGAB (alpha and gamma adaptin binding protein)
- CDC25C (cell division cycle 25C)
- LPIN1 (lipin 1)
- TFF2 (trefoil factor 2)
- SORBS3 (sorbin and SH3 domain containing 3)
- ATP6V0A4 (ATPase H+ transporting V0 subunit a4)
- GPER1 (G protein-coupled estrogen receptor 1)
- VPS9D1 (VPS9 domain containing 1)
- TFG (trafficking from ER to golgi regulator)
- LMO4 (LIM domain only 4)
- MUC6 (mucin 6, oligomeric mucus/gel-forming (gene/pseudogene))
- UBQLN4 (ubiquilin 4)
- COL6A1 (collagen type VI alpha 1 chain)
- GPR157 (G protein-coupled receptor 157)
- RPL10L (ribosomal protein L10 like)
- CALML3 (calmodulin like 3)
- ASPH (aspartate beta-hydroxylase)
- FKBP8 (FKBP prolyl isomerase 8)
- ZNF34 (zinc finger protein 34)
- TBC1D2 (TBC1 domain family member 2)
- FMOD (fibromodulin)
- ZNF10 (zinc finger protein 10)
- MST1L (macrophage stimulating 1 like (pseudogene))
- IL22 (interleukin 22)
- POM121L2 (POM121 transmembrane nucleoporin like 2)
- SVEP1 (sushi, von Willebrand factor type A, EGF and pentraxin domain containing 1)
- ADTRP (androgen dependent TFPI regulating protein)
- PDK3 (pyruvate dehydrogenase kinase 3)
- CDK14 (cyclin dependent kinase 14)
- APBB2 (amyloid beta precursor protein binding family B member 2)
- IFI6 (interferon alpha inducible protein 6)
- LOXL2 (lysyl oxidase like 2)
- CENPO (centromere protein O)
- INSL4 (insulin like 4)
- IL5RA (interleukin 5 receptor subunit alpha)
- IFT54 (intraflagellar transport 54)
- TNFRSF10C (TNF receptor superfamily member 10c)
- UTRN (utrophin)
- RBM34 (RNA binding motif protein 34)

Decreased expression (99):
ABHD14A ACTN4 ACTR8 AHDC1 ANKRD40 APBB3 ARL15 ATG7 BCL11B BCL9 BTF3P12 C11orf71 C19orf73 CBX4 CEBPA CENPQ CLSPN COPS7B COQ2 DCUN1D2 DEAF1 DEPTOR DNMT3A DYRK3 DZANK1
EGLN3 ERN2 ERO1A EVPL EXD3 FLCN GFPT2 GHR GID4 GJA1 GNA14 GNAZ GNL1 GPATCH2L H4C6 HSD17B8 HTR1E IRAK4 KCNMB4 KDM5C KLF11 KREMEN2 LRFN4 LRP3 LZTS3
MATCAP2 MDN1 METRN MGC12488 MINDY1 MTCL1 NAV2 NCSTN NFKBIB NFKBIL1 NR1D2 OLFML2A PAOX PIP5K1C POLR1HASP PPIP5K1 PPP1R3C PRSS22 PTDSS2 RFNG RIBC2 RPS17P5 RWDD3 SBNO2 SCGB2A2
SCN1B SFXN3 SGK1 SLC17A5 SLC26A6 SLC4A8 SLC9A1 TANC2 TET3 THBS3 TMA16 TMEM38B TRAF2 TSPAN1 USP20 VASH2 VPS39 WDR76 ZBTB44 ZNF189 ZNF219 ZNF446 ZNF557 ZNF652
